palbociclib_NCI-H2347
Homo sapiens, Harmonizome dataset Tahoe Therapeutics Tahoe 100M Perturbation Atlas

palbociclib perturbation in NCI-H2347 cell line (Tahoe Therapeutics)

Set type: drug perturbation
Association: gene-drug perturbation associations by differential expression of gene following drug perturbation
Measurement: gene expression by RNA-seq

Increased expression (100):
NDRG1 ACTG1 FN1 FNDC3B HSP90B1 FAM13A TRIO HSPA8 GAPDH PABPC1 EIF1 MYH9 ELL2 FHIP1A EEF1A1 PLEC LOC112694756 GBE1 HLA-B SLC2A1 APLP2 SQSTM1 GRB10 PTK2 NPM1
PLOD2 PPARD TSC22D2 HSP90AB1 EEF2 ABTB2 TUFT1 BRD2 HNRNPA1 ZSWIM6 PGK1 FLNB DSCAM RPL4 CANX COPA RPS12 HLA-A VEGFA GPRC5A EZR ADAR SMAD3 TPM3 ATF3
APP USP9X ARRDC3 PRRC2C SAMD4A TXNIP MCL1 LAMC2 CTNNA1 MGAT5 HNRNPC RAB11FIP1 PFKFB3 CLIP4 DUSP10 KRT8 ZFAND3 CTBP2 RPL11 CD109 EGR1 TENT2 MYO5B BNIP3L ATP1B1
ZNF292 P4HB SGMS2 MAL2 TPD52 KLHL24 IFIT2 RNF213 NPTN UBR5 KIAA1217 POLR2A SPTAN1 UGDH RPS3 GFPT1 RPS20 FHIT MYO10 ARIH1 DTNA HELZ SRRM2 CTSB QSOX1

Decreased expression (100):
- PTMA (prothymosin alpha)
- ITGA2 (integrin subunit alpha 2)
- FTL (ferritin light chain)
- ASPH (aspartate beta-hydroxylase)
- TOP2A (DNA topoisomerase II alpha)
- CCND1 (cyclin D1)
- ZFP36L1 (ZFP36 like 1 zinc finger CCCH-type)
- HMGA1 (high mobility group AT-hook 1)
- CALM2 (calmodulin 2)
- S100A10 (S100 calcium binding protein A10)
- NUCKS1 (nuclear casein kinase and cyclin dependent kinase substrate 1)
- DCBLD2 (discoidin, CUB and LCCL domain containing 2)
- TMSB10 (thymosin beta 10)
- SOX4 (SRY-box transcription factor 4)
- MT2A (metallothionein 2A)
- S100A6 (S100 calcium binding protein A6)
- F3 (coagulation factor III, tissue factor)
- SMC4 (structural maintenance of chromosomes 4)
- AREG (amphiregulin)
- TPM4 (tropomyosin 4)
- RPLP1 (ribosomal protein lateral stalk subunit P1)
- KCNQ5 (potassium voltage-gated channel subfamily Q member 5)
- ANLN (anillin, actin binding protein)
- HMGB1 (high mobility group box 1)
- GNAS (GNAS complex locus)
- VIM (vimentin)
- HSP90AA1 (heat shock protein 90 alpha family class A member 1)
- MKI67 (marker of proliferation Ki-67)
- ARL6IP1 (ARL6 interacting reticulophagy regulator 1)
- TUBA1B (tubulin alpha 1b)
- HMGB2 (high mobility group box 2)
- FUT8 (fucosyltransferase 8)
- SEMA3A (semaphorin 3A)
- HIF1A (hypoxia inducible factor 1 subunit alpha)
- RAD21 (RAD21 cohesin complex component)
- MARCKS (myristoylated alanine rich protein kinase C substrate)
- HMGA2 (high mobility group AT-hook 2)
- S100A11 (S100 calcium binding protein A11)
- CALM1 (calmodulin 1)
- TMEM123 (transmembrane protein 123)
- POTEF (POTE ankyrin domain family member F)
- PHLDA1 (pleckstrin homology like domain family A member 1)
- FAM3C (FAM3 metabolism regulating signaling molecule C)
- IER3 (immediate early response 3)
- SACK1A (scaffolding CK1 anchoring protein A)
- ARHGAP5 (Rho GTPase activating protein 5)
- FOSL1 (FOS like 1, AP-1 transcription factor subunit)
- PHLDA2 (pleckstrin homology like domain family A member 2)
- ANTXR2 (ANTXR cell adhesion molecule 2)
- CBX3 (chromobox 3)
- YWHAB (tyrosine 3-monooxygenase/tryptophan 5-monooxygenase activation protein beta)
- AP3B1 (adaptor related protein complex 3 subunit beta 1)
- TM4SF1 (transmembrane 4 L six family member 1)
- ZNF207 (zinc finger protein 207)
- TPX2 (TPX2 microtubule nucleation factor)
- LMO7 (LIM domain 7)
- ZNF217 (zinc finger protein 217)
- DEK (DEK proto-oncogene)
- DIAPH3 (diaphanous related formin 3)
- RBMS3 (RNA binding motif single stranded interacting protein 3)
- MAP4K5 (mitogen-activated protein kinase kinase kinase kinase 5)
- MAML2 (mastermind like transcriptional coactivator 2)
- RRBP1 (ribosome binding protein 1)
- TEAD1 (TEA domain transcription factor 1)
- ARHGAP29 (Rho GTPase activating protein 29)
- NT5C2 (5'-nucleotidase, cytosolic II)
- CAPZA1 (capping actin protein of muscle Z-line subunit alpha 1)
- MIS18BP1 (MIS18 binding protein 1)
- RASAL2 (RAS protein activator like 2)
- CHMP2B (charged multivesicular body protein 2B)
- KPNB1 (karyopherin subunit beta 1)
- SEPTIN7 (septin 7)
- ITCH (itchy E3 ubiquitin protein ligase)
- PPP2R3A (protein phosphatase 2 regulatory subunit B''alpha)
- LMAN1 (lectin, mannose binding 1)
- PITPNC1 (phosphatidylinositol transfer protein cytoplasmic 1)
- SH3BGRL3 (SH3 domain binding glutamate rich protein like 3)
- HSPA5 (heat shock protein family A (Hsp70) member 5)
- KHDRBS1 (KH RNA binding domain containing, signal transduction associated 1)
- LY6E (lymphocyte antigen 6 family member E)
- KLF6 (KLF transcription factor 6)
- ABCA1 (ATP binding cassette subfamily A member 1)
- SMURF2 (SMAD specific E3 ubiquitin protein ligase 2)
- FGD6 (FYVE, RhoGEF and PH domain containing 6)
- CENPE (centromere protein E)
- AK1 (adenylate kinase 1)
- EHBP1 (EH domain binding protein 1)
- ITGA1 (integrin subunit alpha 1)
- EREG (epiregulin)
- RAI14 (retinoic acid induced 14)
- HNRNPD (heterogeneous nuclear ribonucleoprotein D)
- CDK1 (cyclin dependent kinase 1)
- TUBB (tubulin beta class I)
- FAM162A (family with sequence similarity 162 member A)
- TAX1BP1 (Tax1 binding protein 1)
- TTLL11 (tubulin tyrosine ligase like 11)
- VDAC1 (voltage dependent anion channel 1)
- CENPF (centromere protein F)
- CAVIN1 (caveolae associated protein 1)
- GNAI2 (G protein subunit alpha i2)
